CPC008 HT29 6H-vu0418934-2-10.0
Homo sapiens, Enrichr library LINCS L1000 Chem Pert

Set type: genes differentially expressed after treatment with a drug or compound
Resource: https://clue.io/

Up-regulated or higher (67):
- AASS (aminoadipate-semialdehyde synthase)
- ABCA4 (ATP binding cassette subfamily A member 4)
- ACTG1 (actin gamma 1)
- ADCY2 (adenylate cyclase 2)
- ADH5 (alcohol dehydrogenase 5 (class III), chi polypeptide)
- ANP32A (acidic nuclear phosphoprotein 32 family member A)
- AP2S1 (adaptor related protein complex 2 subunit sigma 1)
- ARHGAP19 (Rho GTPase activating protein 19)
- ARHGAP28 (Rho GTPase activating protein 28)
- ASMTL (acetylserotonin O-methyltransferase like)
- ASRGL1 (asparaginase and isoaspartyl peptidase 1)
- ATN1 (atrophin 1)
- ATP11A (ATPase phospholipid transporting 11A)
- BCLAF1 (BCL2 associated transcription factor 1)
- BICD1 (BICD cargo adaptor 1)
- BIRC2 (baculoviral IAP repeat containing 2)
- C5 (complement C5)
- CA4 (carbonic anhydrase 4)
- CARMIL1 (capping protein regulator and myosin 1 linker 1)
- CCL25 (C-C motif chemokine ligand 25)
- CD44 (CD44 molecule (IN blood group))
- CDC40 (cell division cycle 40)
- CDC42EP1 (CDC42 effector protein 1)
- CDH3 (cadherin 3)
- CEP131 (centrosomal protein 131)
- CEP76 (centrosomal protein 76)
- CEP83 (centrosomal protein 83)
- COCH (cochlin)
- ELAVL1 (ELAV like RNA binding protein 1)
- FAIM (Fas apoptotic inhibitory molecule)
- FAM135A (family with sequence similarity 135 member A)
- FAM149B1 (family with sequence similarity 149 member B1)
- FAM153A (family with sequence similarity 153 member A)
- FBXL12 (F-box and leucine rich repeat protein 12)
- FBXL6 (F-box and leucine rich repeat protein 6)
- FDFT1 (farnesyl-diphosphate farnesyltransferase 1)
- FTSJ1 (FtsJ RNA 2'-O-methyltransferase 1)
- GRIN1 (glutamate ionotropic receptor NMDA type subunit 1)
- GTF2H3 (general transcription factor IIH subunit 3)
- HGF (hepatocyte growth factor)
- HOMER2 (homer scaffold protein 2)
- HSD17B11 (hydroxysteroid 17-beta dehydrogenase 11)
- IL27RA (interleukin 27 receptor subunit alpha)
- ITPR1 (inositol 1,4,5-trisphosphate receptor type 1)
- JPT2 (Jupiter microtubule associated homolog 2)
- KIF5C (kinesin family member 5C)
- LAP3 (leucine aminopeptidase 3)
- NALF1 (NALCN channel auxiliary factor 1)
- NFATC3 (nuclear factor of activated T cells 3)
- NKAPD1 (NKAP domain containing 1)
- PAX4 (paired box 4)
- PLCE1 (phospholipase C epsilon 1)
- RAC2 (Rac family small GTPase 2)
- RBM15B (RNA binding motif protein 15B)
- SH3BP5 (SH3 domain binding protein 5)
- SNCA (synuclein alpha)
- SORBS3 (sorbin and SH3 domain containing 3)
- STX1A (syntaxin 1A)
- TANK (TRAF family member associated NFKB activator)
- TCERG1 (transcription elongation regulator 1)
- TIMCC (TIM double twin CX3C motif chaperone)
- TLCD3A (TLC domain containing 3A)
- TRIM13 (tripartite motif containing 13)
- UBE2C (ubiquitin conjugating enzyme E2 C)
- UBQLN2 (ubiquilin 2)
- UTP14A (UTP14A small subunit processome component)
- VWA7 (von Willebrand factor A domain containing 7)

Down-regulated or lower (32):
AADAC ACOT7 ADCY9 AGPAT1 ALDOA BMAL1 C6orf62 CD81 CHIC2 CLEC1B CNIH1 DRD1 EGFR EP300 EPOR GFUS H2AC11 KRT19P2 L1CAM LHCGR MTCL1 NQO2 NR4A3 NRAS NRSN2
NRTN PLCB3 RASGRF1 RPAP1 RPN1 STAT5B YRDC
